Organism: Homo sapiens
Source: CM4AI KOLF21J CRISPRi Gene Perturbation Atlas, Harmonizome

Up-regulated genes (253):
BTNL3 MED31 SLC38A3 CFAP97D2 AKR1C2 B3GLCT TRPV5 MEIS1 CA6 SERP2 CDSN HNRNPCL1 EDAR DNAJB13 CLEC19A PAK1 EMP1 PPM1F SOS1 CD300LF TMEM275 CPSF4L CD300LG CKMT2 MFAP5
SLC12A3 SPMIP1 CLDN2 GPATCH4 ZFYVE16 MINAR2 OR8D4 USP16 EDN2 CTAGE9 PLAAT4 NAPSA RASSF6 C2CD4B POU3F2 GREB1 POC5 FBXL22 SMAD5 TBC1D28 HBZ VWA1 CTRB1 GYG1 CCDC141
MAML1 MIEF2 NEUROD2 SULT2A1 SPATA31H1 CRYBA4 RIPK3 PNRC1 TNFRSF9 S100A1 RNASEK CLK1 KCNJ9 RHEBL1 SPOPL LKAAEAR1 RHBDD3 LOC107986837 GPX1 DSG1 AK4 PSD4 NDST4 CIMIP2C NARF
RPL18A NHERF4 UCN3 RCSD1 CDC20B TGM7 DNAAF19 LCT SCGB1A1 ROPN1L GLI1 LRRC15 SCYL1 SLC22A25 ZPLD1 SUN2 TSPO2 TAPBPL LRP4 BNIP3 GCC2 IGFL2 SSTR1 PIWIL1 LRRK2
RTL9 CATSPERG RHOBTB1 FGL2 RHBDL2 IZUMO1R BSX CDHR4 COG8 GJB3 CBX5 OPTC CRIM1 LIF GPX5 CXXC4 LMAN1L TRPM5 SRSF8 SHC4 OVOL3 CIDEB OCA2 PRPH AMER3
NAA11 KL DMRTB1 VCX3A IKZF4 ZNF416 FAM216B OR1C1 RPS29 SPATA46 RPL23 MR1 ECHDC1 TRPC5 EDDM3A HSD3B7 CHRNB3 P2RX7 GAS2L2 SDHAF2 DPPA3 ROM1 ALG1L2 SLC34A2 COL6A6
ARMH2 CPA2 AMH P4HA1 TMPRSS12 FGF21 OR2V1 STX16 BBS12 ACIN1 PDCD1LG2 ADGB CFH WEE2 ARL15 TRPM8 ALDH3B1 TOMM7 ZNF28 MICB RNF224 SOFU1 LACTB GET4 CIDEA
ZNF750 DUSP8 BLNK SOX4 TMEM126B GOT1 BDKRB1 GREM1 RNASE9 CPN2 PCDHGB4 GPR33 CTSF KLHDC1 SPDYE17 GNA12 IGFBP3 ARHGEF26 GJB2 REV3L ERVV-2 SLC6A13 NCAN GID8 OR7D2
SOST RLBP1 IL10RA KDM3A ZNF467 GFRAL GPI KLHL6 TSPAN32 IGFBP7 DEFB131A FGL1 OR5B12 MUC5B MRC1 OOSP1 CD2AP SBSPON GJD2 H2AC1 NUGGC SHC3 CYP2C9 RNASE6 GALNT2
MYO7A CHRNA6 HBG2 STC2 TRPC7 CCL27 KCNN4 OR10K2 CLEC4D C21orf58 RSAD2 SLFN12L DRC1 HSD17B13 GNG5B GPRC6A HAMP OR52N2 LAPTM4B TMPRSS11F EIF2S3B PTPRR GPX6 NECTIN4 ORC4
GCOM1 OR51B5 ETV2

Silenced gene: DYNLT1
